TPST2
Homo sapiens, Harmonizome dataset LINCS L1000 CMAP CRISPR Knockout Consensus Signatures

tyrosylprotein sulfotransferase 2. The protein encoded by this gene catalyzes the O-sulfation of tyrosine residues within acidic regions of proteins. The encoded protein is a type II integral membrane protein found in the Golgi body. Two transcript variants encoding the same protein have been found for this gene. [provided by RefSeq, Jul 2008] (NCBI Entrez Gene Database, 8459)

Link: https://ncbi.nlm.nih.gov/gene/8459
Set type: gene perturbation
Association: gene-gene associations by differential expression of gene A following perturbation of gene B
Measurement: gene expression by L1000 assay

Increased expression (249):
SLC38A1, TIMP3, NVL, CXCL9, MECOM, CTNND1, USP7, ADGRF5, MFAP5, LAMB1, S100P, FABP4, ADGRG2, TBC1D9, ADH1B, MBD1, BRD4, TOX3, DCN, LIMCH1, NXN, SLC20A1, SLC39A8, TMPRSS4, ZNF12,
NAT1, PLXNC1, IFI44L, COL10A1, MGLL, FCGR2A, SNAI2, ABCG1, PBK, PEG10, ASPN, FBN1, ASAP2, ACTN4, HSPA1A, COL14A1, NR2F1, BST2, SFRP4, CEL, SDC1, CDH11, CPM, COL16A1, PALLD,
GOLGA8A, PIEZO2, HLA-DPA1, FBLN1, RC3H2, FOXO1, CCN2, DDAH1, BCAR3, GBP1, PLXNA1, GAS6, PTK2, CRISPLD2, AMIGO2, CALD1, CILP, GNA11, COMP, PTGER4, ISG15, PDGFRL, SDC2, PDZD2, CREB1,
MTUS1, LGR4, SCUBE2, NOTCH1, SLC7A11, ACSL3, DOCK4, EVI2A, NELL1, ZBTB35, HLA-DQA1, PLEKHM1, LPCAT1, KLF5, CTSD, STK10, TENT4A, FTH1, MBL2, WWC2, ADCY9, KCTD12, PNN, ARHGEF12, NDNF,
EMP2, ABCC3, DOCK9, HTRA1, CLIC5, MLPH, TAF9, SMAD7, HACD3, LAMP5, GNG11, FCGR2B, ITPR3, SLIT2, G0S2, INSR, GPNMB, MTRR, IGF1, PELO, THBS1, ID2, DDX3X, GCH1, FASN,
KRT7, PDZD8, IRS1, KIF14, DPYSL2, EPYC, RIN2, MIR22HG, AKAP17A, ACSL1, ASS1, CFD, ARNT2, DYNLL1, NAXD, DNMT1, TPD52, IL1B, TNS3, ISLR, HSPA9, NCK2, SEMA3B, RYBP, OSBPL3,
UCP2, DMXL2, DEGS1, EIF3B, NUAK1, SEC24D, KIF23, DHRS2, KIF2A, SLC25A32, SIX1, MEST, GDF15, MMP2, CLGN, ARHGEF10, SLC39A6, CAVIN1, MYO5C, PRKD2, SNAPC1, RPS6KA5, SLC31A2, EIF4G1, ECT2,
USP13, SYNJ2, ATP2A3, THBS4, CDA, DACT1, TARS1, PTGER2, EDNRA, NHS, AGR2, ECM2, CCL19, SERPINF1, TBC1D8, GAREM1, MAP4K5, PLAAT3, ZFP36L1, SERPINB8, TFRC, MGAT4B, GPRC5A, GZMA, PLXDC1,
CEBPG, SLC43A3, HOXB6, SLC16A5, SLC19A2, WASL, EXT1, ITGBL1, LRRC15, CUL3, KMT5B, RXRA, ADIRF, IFRD1, KRT8, SNX13, PCSK5, PTPRC, SCGB1D2, CPT1A, SCNN1A, UBE2S, NBPF10, BTBD3, CDV3,
PAK1IP1, CCL20, LRPPRC, PHACTR2, C11orf24, DDX39A, NID1, TASOR2, CYP4B1, ID1, AGAP1, IGHMBP2, EXPH5, TOR4A, GATA2, PCDH17, AEBP1, SCGB2A2, CCNA2, PIR, LRRC1, PDPK1, KRT18, LPIN2

Decreased expression (250):
GAPDH, S100A7, PDZK1IP1, SIRT3, IKBKE, SNCA, IGFBP5, CDH3, KRT6A, MAP7, LCN2, STEAP1, KRT5, FABP7, SPRR1B, HBB, NRN1, SPRR3, KRT6B, S100A8, TUBB2A, PI3, POLG2, DLK1, SELENOP,
ARID4A, GRIA2, RARRES1, ADGRE1, AMACR, AGT, EIF5A, ADM, SERPINA3, NES, TYRP1, BEX1, SERPINB3, IFITM1, NIBAN1, SELL, HPF1, LTF, CHI3L2, ATP2B4, TRMT2B, PRAME, NCAM1, TLE4, MMP7,
SERPINB4, NTS, PADI2, SPRR2B, CEACAM5, DEFB4A, LAMC2, CD59, LY6D, TMEM45A, DIRAS3, H2AC25, PTHLH, RPL29, OXTR, SLC4A1, QPCT, NCAN, BCL11A, KRT1, SV2A, F12, TMCC2, S100A9, RUBCNL,
NOP53, CXCL5, GSTA4, HBD, THYN1, ACP3, SPRR1A, PRUNE2, ALDH5A1, DRC9, CLDN10, KCNJ16, COX7A2, COL1A2, EIF3F, RPL14, IGBP1, CD200, SOX10, ATP5PD, RPL13, SCD5, NIPSNAP1, ECI2, MDH1,
STX8, AKAP7, DUOX2, LGALS1, PKP1, CXCL6, UCHL1, IMPDH2, RPS5, SFTPA2, SAT1, RHCG, NTRK2, STK32B, TM4SF1, ZFP36L2, HACD1, SLC15A2, PLSCR1, PCYOX1L, VSNL1, GLOD4, RBM34, SLC2A3, RNF125,
GYPC, SCRG1, GLUD1, CALML3, AQP1, DPH5, RPL36, TMOD1, NDFIP1, GPM6A, DDX11, NDRG4, CLCN3, GM2A, GAP43, F3, KRT13, TUBA1A, APLP2, HLA-A, KLK3, TMPRSS11D, UGT2B28, MPO, RPS25,
AQP4, ACE2, S100A10, ADAM28, MAPK13, CCND2, DNTT, STMN4, EPN2, APOD, SLC25A14, COX15, GFAP, RPL35A, FTO, MRPL40, HSPB7, MT1F, MYL6B, TMPRSS11E, EIF3I, AK5, SOX9, EIF3L, IFITM2,
RPL3, ZIC1, LAGE3, BBOX1, NUDT11, NPY, ENO1, PCSK1, HMGCL, LTA4H, DHX40, GNAS, RND2, PPBP, CLCA2, NMB, UBA52, MIR124-1HG, RPL11, ARHGEF9, MAP2K6, CBR3, MMP12, PAMR1, NDRG2,
ALAS2, LGALS3, AFP, THRA, FGF13, C1RL, APOL1, KCNMB1, OCA2, KYNU, TNFAIP3, RAB6B, DCT, CBR4, SERPINB6, SORBS2, ATP5F1A, TNFSF10, MT3, DEFA6, ADA, PSMD10, GJA1, DRG1, CYP27B1,
COX7A2L, PEX11B, DEPP1, EPB42, MAB21L4, UBE2D4, RPL35, TRIM68, DDX17, SPINK2, RAB3IL1, GAL, CLCA1, TNC, SERPINE2, CD151, YWHAZ, SH3GL3, H1-10, NOX1, FLOT1, LOC730101, STRADA, ASH2L, RPL12
